Gene set: Modifier Chd8 Autism Neurodevelopment GSE57369 1
Species: Homo sapiens
Database: Enrichr library RNAseq Automatic GEO Signatures Human
Study: GSE57369
Set type: genes differentially expressed between conditions of a GEO RNA-seq study

Up-regulated or higher (250):
ACSS2 PAX6 CXCL3 SGO1 MLLT10 TTK LPL PBK BCLAF1 NRF1 RPRM RGS2 SCCPDH CCNB1 SLC7A3 MTRNR2L12 HK2 CCNB2 GKAP1 DEPDC1B NUP205 CENPH UBE2L6 GLUL POLA1
ADH5 PJA1 PVALB ARHGEF39 PCSK9 CPSF3 ISCA2 KIF15 INSM1 RSL24D1 KLF11 HES1 CEP70 STOX1 MTRNR2L4 TMEM209 LDAH RPA2 HAX1 SUPT3H CDKAL1 HEY1 SPRY2 ACKR3 TMEM38B
TTC1 KIF20A TPX2 EGR3 HNRNPH3 HES5 STIL TRA2B CDC25C SCD XRCC5 PDE6D MTRNR2L1 HMGB3 HSPA9 TRPM3 STAU2 ANP32E RAB28 FABP7 EIF3L UBXN2B RALGAPA2 KIF23 C4orf46
MAD2L1 CCNL1 NMU CWC27 METTL16 OLA1 USP1 NEIL3 CKS2 ABHD10 ARHGAP19 MRPL30 CDCA2 KLF4 PLK4 SPC25 FARSB H4C11 EIF1AX RAD51AP1 TSPAN7 ITGB3BP TMSB15A KLHL15 NUSAP1
KIF2C NFYB EIF3E LARS1 JUND KIF4A CKAP5 CENPF TCEA1 GPKOW STRBP EPB41L5 DLEU7 DHX9 SMOC1 SGO2 SHMT2 CHEK2 NUP37 CCNA2 CKAP2 NKX6-2 AL034550.1 HMGN2 PIM1
HMMR ECT2 CADM2 H2BC9 DDX10 NDC80 ATF4 CKS1B CCN1 NDC1 DUSP1 CFDP1 TXNDC12 FOSB MYB ZNF22 EIF4EBP1 SKA3 PHF14 PRDM8 NCAPG SNX10 PRR36 PHGDH PTTG1
CD69 UBE2C GAS1 NUP35 SEMA3D COPG2 HES4 DLGAP5 SAAL1 C16orf95 PSIP1 SLC16A9 NREP WDHD1 ZFYVE9 RIDA NDUFAF2 BABAM2 GEMIN2 RHBDL3 YPEL1 SLC38A1 RACGAP1 PCYT1B CSTF3
DCLRE1A FOS PCDH18 FAM156B KYAT3 SPAG5 EGR1 GHITM BUB1 NUCKS1 JUNB NUDT11 SP3 NLGN1 ODC1 CTRB2 BTG1 ESCO2 NRSN1 TOX MTRNR2L11 PPP1R15A TXNIP RFXAP SAPCD2
RADX DHX32 MTRNR2L8 CTNND2 KLF6 H2AC20 FGF19 NET1 LMO3 HNRNPA1 MCL1 TOP2A BUB1B RFC5 SAP30 MYADM CFAP20 RTKN2 LARP1B ANP32A HMGB2 JUN CCDC59 KIF18A CEP55
LMO4 IFT56 H1-0 FARS2 PLPP3 CHCHD3 KIF11 TM7SF2 TFDP2 TCF12 BORA OSR2 EFL1 NR6A1 ZCCHC7 HAUS1 CDO1 THAP1 KLF2 GNAZ GAS2L3 NSDHL PPM1E MATR3 DLL1

Down-regulated or lower (250):
GADD45A, BNC2, SFXN3, PCNX2, PCSK1N, HMGA2, PLAUR, ZNF33B, IFFO2, COL17A1, CREB5, MIMS2, S1PR3, TNC, TGIF1, NOL4L, BMAL1, AXL, ST8SIA2, IL1RAP, EPAS1, ATP6V0D1, SZT2, FDXR, MPZL3,
TAF1D, ZNF217, PLXND1, SP140L, CCT6A3P, NDRG1, SNX18P12, ITGA4, WASH5P, FRMD4A, POTEC, ADAMTS15, ECM1, LRRC4C, PDXDC2P, IGFBP7, NPIPB15, TNFRSF10B, GALNT17, MMP19, DNM1, CELF2, GLIS3, RGL1, SESN1,
AMOTL1, HS3ST1, RUSC2, BP-21264C1.1, RHBDF1, NRIP3, STC1, EXOC3L1, TGFB1I1, SPDYE2, TRIM56, RAPGEF3, HSPB1, POTEI, ZNF79, CPEB2, SSH1, CPT1A, SPDYE5, SLC22A23, LAMA4, CAV1, BTG2, TM4SF18, SLC8B1,
LIMS3, CHRFAM7A, ECE1, TNFRSF21, SORCS2, KIFC3, YPEL4, LENG8, POLD4, ANKRD20A5P, METRNL, MALT1, GDF15, TOM1L2, MAST4, SNX18P3, TNFRSF12A, FBXO22, EGFL8, ABI3, CD44, HCFC1R1, SMG1P2, PEAR1, CRIM1,
SIDT2, ANXA2, HIVEP1, ADAMTS10, ZSWIM8, CHPF, ARHGAP18, CORO2B, ZNF526, MYOF, CCNL2, MINK1, UPP1, GRIA1, ZNF69, ELK3, PDZD2, BLCAP, FRZB, PDGFC, CENATAC, HIVEP2, RP11-460E7.8, SDHAP1, NOPCHAP1,
RP11-241F15.1, PDGFB, ZIC5, YJEFN3, COL13A1, AHNAK, ALG2, CDH8, RP11-250H24.2, ANKRD20A11P, BX004987.1, AXIN2, MATCAP1, CTC-454I21.3, C7orf57, TTLL3, SNX18P1Y, XXBAC-BPG246D15.9, RPS27L, XYLT1, KLHDC7A, APCDD1, PHLDA2, PPFIBP1, IL11RA,
RNF145, NACC2, ZBTB37, ARSJ, IKBKE, NEFL, SCG2, SPARC, MGAT5, STXBP5, SH3BP2, ZNF2, S100A13, CNEP1R1, SLC4A11, LMNA, AGAP6, PTCHD4, GAP43, BHLHE41, RABL2A, PLCB2, MED12L, RNF152, SNX18P10,
FHL3, S100A10, SLF2, SVIL, CSDC2, HBEGF, PCSK7, CDKN1A, HCN2, FAM156A, PTPRB, DGKH, ZNFX1, GIT2, PRAG1, PRKAG2, GREM1, ZHX3, LPAR2, ITGA5, BTBD19, CD248, CAVIN1, TLR4, HTR7P1,
CDK10, C1QTNF6, SPACA6, PGPEP1, SNX18P25, PIK3R1, MMP2, LIF, IL1B, TRPV3, IL6R, STYXL2, ZIC2, TAX1BP3, EXT1, MICAL1, COL1A1, MDM2, NDRG4, INPP5D, MARCHF4, PHLDA3, SLC7A6, ZNF827, IER5,
SSH2, GPC4, DNMBP, CYP3A5, ITGA6, POU2F2, PLK3, MICALL2, GSN, LAPTM5, KCTD12, FOXD4L4, ECSCR, MAP3K14, KCNJ2, NIBAN2, NNAT, ZFP57, IFI16, RIN1, WASH2P, PDP1, PTAR1, LIMS1, PLXNA2
